# SA-103006

Organism: Homo sapiens
Source: Enrichr library LINCS L1000 Chem Pert Consensus Sigs
Set type: genes differentially expressed after treatment with a drug or compound
Resource: https://maayanlab.cloud/sigcom-lincs/#/Download

Up-regulated or higher (249):
KIF20A, NINJ1, POLE2, SORBS2, ACOX2, MEX3D, KRT14, TNFSF10, CHST15, MAGEB2, RGS3, SOCS2, C2CD5, NETO2, CD14, RAD23B, FLOT1, CD74, SPOCK1, MRPS35, TLR4, F12, SINHCAF, HOXB2, MCOLN1,
FBXO2, TCTA, MARCKSL1, EIF2S3, WFDC2, ZNF318, SOX9, DHTKD1, MT1H, CRK, MCM6, ADGRF5, SFTPB, TMSB15A, NXN, TGM2, EFNA1, HOXB6, KLK5, A2M, CFB, GPRC5A, CAMK2N1, ASPN, PDE2A,
AKT1, BGN, SYBU, MTUS1, NMU, SPR, MT1HL1, ADH1B, SIDT2, MYH10, EFHD1, ATP6V0E2, VEGFA, RETSAT, INVS, CDH5, NFIC, SLC5A6, SIAH2, SERPINA1, SNED1, KRT18, SPARCL1, RREB1, PIP,
HOXB7, NRGN, CERS2, DTL, ST6GAL1, JADE2, PPIC, PLK2, GNAS, PIP5K1B, CD151, TRIP6, CAPNS1, MARK4, SOCS1, JUND, CD99, ERBB3, ELP1, MAOB, COL3A1, CEACAM5, SV2B, LMNB1, LMO2,
HIRA, CCL2, NAMPT, CD93, CHSY1, TGOLN2, ADAR, R3HDM1, NPY1R, SCNN1A, TYMS, SELENBP1, RNF144A, SLC25A1, ARMCX5, SPG21, DBN1, OGFOD3, DDAH2, PDE4A, CLDN8, PRPF19, NDUFAF3, GOLM1, FPGS,
PIEZO2, TRIB2, DNAJA3, MSLN, ANXA3, SMAD7, MT2A, IKZF1, HLA-B, VLDLR, HNMT, KRT19, HMG20B, RAPGEF5, PLXND1, IGFBP5, SLC6A8, NID1, PCGF2, RNASE1, DSP, NES, MGP, TARBP1, SHTN1,
NT5DC2, S100A9, CTNND1, ARHGEF3, PARP2, AUH, VSNL1, NKX3-1, FUCA1, MUC4, CDCA4, PSMB3, MYB, LTBP2, HLA-DRA, HOXB13, ETNK1, AQP9, COG5, LTF, ITFG1, GPER1, ENO2, CDC42EP4, SORD,
CCN3, IFITM3, MT1G, PRC1, KRT7, ACVR1B, ENPP2, S100A14, EPCAM, IFITM1, OLFM4, ISYNA1, CD177, IFITM2, THBS2, SH3BP4, COMT, PEMT, CD55, COL5A2, GLRX5, SLC12A8, ANP32E, PCLAF, CYP1B1,
ARPP19, ADIPOQ, COX7A1, DMD, RTN1, SLC19A1, DEGS1, S100A8, PRSS8, S100A12, IFI30, IGFBP6, CAPN2, ENG, PIEZO1, SPTSSA, ODAM, ALDH1A2, MT1E, POU2AF1, BPIFA1, MAFB, RNH1, GNA11, BUB1B,
RNF130, NR2F1, ADO, CTC1, AMPH, TFAP2C, POSTN, CD38, KLK6, CYBRD1, TSPAN7, RARRES1, F13A1, AKR7A2, SMYD2, GPI, RBM47, TSPAN6, MBOAT7, LCN2, LY6E, TSEN34, NEK7, SMC1A

Down-regulated or lower (244):
ABCC4, ACAT2, ACTA1, ACTC1, ACTG2, ADAM28, ADD3, ADGRG2, ADH5, AKR1B10, ALCAM, ALDOB, AMIGO2, AMZ2, ANK2, ANXA10, ANXA9, AQP3, ARGLU1, ARHGEF6, ASCL1, ATP2A2, ATP2B1, ATP5IF1, ATP7A,
B4GALT4, BAG3, BEX3, BIRC3, CACNA1A, CADM1, CALB1, CALML3, CALR, CCNL2, CCT6A, CD69, CDH1, CETN3, CFD, CGA, CGRRF1, CHFR, CHN1, CIAPIN1, CITED2, CLEC2B, COL2A1, COLEC11, COMMD8,
COQ8A, CORO1A, CORO1C, COX7A2, CPA3, CPE, CREB3L2, CRISP3, CRYAB, CST1, CUEDC1, CYBA, CYLD, CYP3A5, CYP4B1, DAPK1, DCK, DEFA5, DES, DGKA, DHRS2, DKK3, DLK1, DMTF1, DSE,
DUSP1, EIF1AY, EIF4E2, EML4, ENO3, ENPP1, EPHA3, ESRP1, F2RL1, FABP5, FABP7, FAM107A, FCGBP, FGFR3, FLG, FLNC, FST, GAL, GAREM1, GATM, GCH1, GLIPR1, GLS, GNG11, GPX2,
GSTM3, GUCY1A1, HAL, HIVEP2, HLA-DMB, HOMER1, HPGD, HS3ST1, HSD17B2, HSPB8, ID1, ID3, IGFBP4, IL15, INAVA, ITGAV, ITM2A, KAT2B, KDM5D, KIF1A, KLHL41, KRT20, LTB, LTBP1, LUC7L3,
MAF, MAP7, MARCKS, MBP, MFAP3L, MICALL1, MID1, MLC1, MRPS16, MRPS28, MSMO1, MTCL1, MYCL, NAV2, NDRG1, NFATC3, NFKB2, NOSIP, NOTCH2NLA, NPIPB3, NTS, NUDT9, OPHN1, PAN2, PDE10A,
PDE4DIP, PDLIM5, PEBP1, PELI1, PID1, PKIA, PLA2G15, PLK1, PLLP, POGLUT2, POLR2K, PPP1R3C, PSCA, PTGDS, PTN, PTPN13, PTPRM, RABGAP1L, RADX, RAP2A, RASA4, RASSF2, RBP1, RC3H2, RGCC,
RGS1, RNF128, RNF167, ROBO1, RPS4Y1, RRS1, RSRP1, RUBCNL, RWDD1, S100P, SCD5, SELENOW, SELPLG, SEMA5A, SERPINB7, SGCE, SIK1, SKAP2, SLC25A14, SLC38A1, SLN, SNAI2, SNRPA1, SNX7, SPAG9,
SPINK1, SQLE, SRC, SRPRB, SST, STC1, STK10, SYNE1, SYNJ2BP, TCIM, TESC, TFF3, TFPI2, THBD, THY1, TICAM1, TM4SF4, TMEM45A, TMEM47, TMT1A, TNNC1, TNNI2, TOB1, TSPYL5, UGCG,
UGT2B28, UPK1A, UPK1B, UPK3B, USO1, WIPI1, XPNPEP1, YWHAZ, ZBED5, ZBTB18, ZBTB20, ZC2HC1A, ZDHHC17, ZFC3H1, ZFPM2, ZNF224, ZNF586, ZNF652, ZSCAN18
